Organism: Homo sapiens
Source: Harmonizome dataset Tahoe Therapeutics Tahoe 100M Perturbation Atlas
Set type: drug perturbation
Association: gene-drug perturbation associations by differential expression of gene following drug perturbation
Measurement: gene expression by RNA-seq

Increased expression (100):
EPS8 SAMD12 TXNRD1 GCLC KMT2C PDZD8 MBNL2 PTPRK PTK2 KDM6A PELI1 TMC5 OGA TRPS1 SLC7A11 GFPT1 FBXO32 ZNF292 GMDS PDE4D FTH1 SNTB1 NAMPT EXT1 SQSTM1
FHIP1A ATXN1 EHF FNDC3B EEF1A1 DNAJC3 ARHGEF12 RNF213 FNIP1 PRELID2 MYO5B HSPA5 CANX UBR5 ANKRD12 CTNND1 HELZ JMJD1C AGAP1 TUFT1 ZMYM2 SPTBN1 KDM3A BIRC3 PGCKA1
HNRNPA2B1 USP54 MUC13 PAN3 KLF6 AFDN PPP1R15A HHLA2 MACC1 KLF5 RAD21 TM4SF4 CD2AP NEDD4L RBM39 LRBA USP3 SBF2 PTEN LCORL AHNAK ASCC3 IFRD1 MAGI3 PDS5B
PSPC1 MTAP CYRIB EWSR1 RBM33 DSCAM TRA2A SND1 EPB41 NAALADL2 YTHDC1 NEK7 CEMIP2 HUWE1 JAK1 ARHGAP32 GSK3B RND3 RASSF6 UGT1A6 MECOM DSPP FAM91A1 EIF4B CDKN2A

Decreased expression (100):
- FTL (ferritin light chain)
- GAPDH (glyceraldehyde-3-phosphate dehydrogenase)
- TMSB10 (thymosin beta 10)
- RPS6 (ribosomal protein S6)
- RPLP1 (ribosomal protein lateral stalk subunit P1)
- EGR1 (early growth response 1)
- RPL23 (ribosomal protein L23)
- RPS19 (ribosomal protein S19)
- NDRG1 (N-myc downstream regulated 1)
- RPL35A (ribosomal protein L35a)
- LOC102724023 (glutamine amidotransferase class 1 domain containing 3B)
- RPLP2 (ribosomal protein lateral stalk subunit P2)
- RPS8 (ribosomal protein S8)
- TPT1 (tumor protein, translationally-controlled 1)
- ACTG1 (actin gamma 1)
- RPS3 (ribosomal protein S3)
- RPS13 (ribosomal protein S13)
- ANXA2 (annexin A2)
- PTMA (prothymosin alpha)
- RPS16 (ribosomal protein S16)
- RPL31 (ribosomal protein L31)
- ITPKC (inositol-trisphosphate 3-kinase C)
- LYZ (lysozyme)
- RPL28 (ribosomal protein L28)
- RPL9 (ribosomal protein L9)
- RPL34 (ribosomal protein L34)
- SPRED2 (sprouty related EVH1 domain containing 2)
- S100A10 (S100 calcium binding protein A10)
- LOC112694756 (uncharaterized LOC112694756)
- EIF1 (eukaryotic translation initiation factor 1)
- RPS5 (ribosomal protein S5)
- RPS24 (ribosomal protein S24)
- POTEF (POTE ankyrin domain family member F)
- WASF2 (WASP family member 2)
- KRT8 (keratin 8)
- ACTN4 (actinin alpha 4)
- RPL13A (ribosomal protein L13a)
- RPS23 (ribosomal protein S23)
- ST3GAL1 (ST3 beta-galactoside alpha-2,3-sialyltransferase 1)
- MYL12B (myosin light chain 12B)
- RPL11 (ribosomal protein L11)
- FOSL1 (FOS like 1, AP-1 transcription factor subunit)
- CYP3A5 (cytochrome P450 family 3 subfamily A member 5)
- PKM (pyruvate kinase M1/2)
- SLC45A4 (solute carrier family 45 member 4)
- RPS14 (ribosomal protein S14)
- ID1 (inhibitor of DNA binding 1)
- PABPC1 (poly(A) binding protein cytoplasmic 1)
- S100P (S100 calcium binding protein P)
- RPL37A (ribosomal protein L37a)
- CD55 (CD55 molecule (Cromer blood group))
- RPL37 (ribosomal protein L37)
- RPL18 (ribosomal protein L18)
- RPS11 (ribosomal protein S11)
- RPL5 (ribosomal protein L5)
- FOSB (FosB proto-oncogene, AP-1 transcription factor subunit)
- RPL19 (ribosomal protein L19)
- B2M (beta-2-microglobulin)
- RPS25 (ribosomal protein S25)
- S100A6 (S100 calcium binding protein A6)
- RPLP0 (ribosomal protein lateral stalk subunit P0)
- SLC12A2 (solute carrier family 12 member 2)
- MYL12A (myosin light chain 12A)
- KRT18 (keratin 18)
- RPS17 (ribosomal protein S17)
- RPL12 (ribosomal protein L12)
- BCL2L1 (BCL2 like 1)
- HSP90AA1 (heat shock protein 90 alpha family class A member 1)
- RPL27A (ribosomal protein L27a)
- PTPN12 (protein tyrosine phosphatase non-receptor type 12)
- POMP (proteasome maturation protein)
- FOS (Fos proto-oncogene, AP-1 transcription factor subunit)
- RPS21 (ribosomal protein S21)
- RPL8 (ribosomal protein L8)
- YWHAB (tyrosine 3-monooxygenase/tryptophan 5-monooxygenase activation protein beta)
- RPS12 (ribosomal protein S12)
- PITPNC1 (phosphatidylinositol transfer protein cytoplasmic 1)
- KLF10 (KLF transcription factor 10)
- AREG (amphiregulin)
- SEMA4B (semaphorin 4B)
- RPL36A (ribosomal protein L36a)
- RPL7A (ribosomal protein L7a)
- FAT1 (FAT atypical cadherin 1)
- GNAS (GNAS complex locus)
- ABCC3 (ATP binding cassette subfamily C member 3)
- TJP2 (tight junction protein 2)
- LRRFIP1 (LRR binding FLII interacting protein 1)
- RPL36 (ribosomal protein L36)
- GARS1 (glycyl-tRNA synthetase 1)
- JUP (junction plakoglobin)
- SLC2A1 (solute carrier family 2 member 1)
- CLDN4 (claudin 4)
- RPL21 (ribosomal protein L21)
- RPS27 (ribosomal protein S27)
- GCC2 (GRIP and coiled-coil domain containing 2)
- ITGA6 (integrin subunit alpha 6)
- RPS29 (ribosomal protein S29)
- ZFP36 (ZFP36 zinc finger CCCH-type)
- LGALS4 (galectin 4)
- UBE2B (ubiquitin conjugating enzyme E2 B)

Set: Trametinib (DMSO_HT-29
Trametinib (DMSO perturbation in HT-29 cell line (Tahoe Therapeutics)
